# MT19c compound SID 134222379 human GSE23616 sample 3352

Organism: Homo sapiens
Source: Enrichr library Drug Perturbations from GEO
Set type: genes differentially expressed after treatment with a drug or compound
Resource: http://www.ncbi.nlm.nih.gov/geo/

Up-regulated or higher (291):
ABCD3 ACTR2 ACTR3 ADAM9 AFG3L2 AMN1 ANKRD36C ANP32AP1 ANP32B ANXA1 ANXA2P2 ANXA3 ANXA4 ANXA5 AP4E1 APEX1 APLP2 ARL6IP1 ARRDC3 ASPH ATAD2 ATP2B1 ATP5F1C B2M BCLAF1
BIRC2 BMPR2 BMS1P20 BZW1 C12orf75 C1D CALM1 CALM2 CANX CAP1 CAPZA2 CBX3 CBX5 CCT2 CD46 CD47 CDC42 CFL2 CHMP1B CKAP2 CKM CLCC1 CLDND1 CLTC CNOT7
COPB2 CORO1C COX5A CP CPD CPSF2 CSNK1A1 CSTB CTNNB1 CUL3 CYB5B DARS1 DCBLD2 DDX1 DDX3X DDX46 DDX5 DDX50 DEK DEPDC1 DHX15 DNM1L DPM1 DPP4 DPY30
DPYD ECT2 EEF1A1 EIF1AX EIF2AK2 EIF3A EIF3M EIF4A2 EIF4G2 EIF5B ELOC EML4 ENY2 EPCAM ERBIN ERGIC2 EWSR1 FABP5P3 FAM199X FAR1 FBXO11 FDFT1 FGFR1OP2 FXR1 G3BP1
GCSH GHITM GMCL1 GSR H2AZ1 H3P6 H4C3 HDAC1 HDAC2 HDGFL3 HIF1A HNRNPA1L2 HNRNPA1P10 HNRNPA1P33 HNRNPA1P6 HNRNPA2B1 HNRNPA3 HNRNPAB HNRNPD HNRNPDL HNRNPH1 HNRNPH3 HNRNPK HNRNPL HNRNPM
HNRNPU HNRNPUL2 HPRT1 HSP90AA1 HSP90AA2P HSP90B1 HSPA9 IGFBP7 IL6ST ILF2 IQGAP1 ITGB1 ITM2B KCMF1 KIF2A KIF5B KLHL11 KPNA2 KPNB1 KRAS KTN1 LAMC1 LAPTM4A LDHB LOC283788
LSM3 LUC7L3 MALAT1 MAPRE1 MARCKS ME2 MGST3 MOB1A MRFAP1 MTREX NAA50 NAP1L1 NARS1 NDUFS1 NONO NOP58 NRAS NUCKS1 NUCLEOLIN PAFAH1B1 PAPOLA PFN2 PITPNB PNN PNRC2
POLR2B PPP1CB PPP1CC PRKDC PRP4K PRPF40A PSMA4 PSMB1 PSMC6 PSMD14 PSMD7 PTK2 PTP4A1 PTP4A2 RAB14 RAB18 RAB21 RAD21 RBBP7 RBM39 RBMX RCN2 RESF1 RHOA RO60
RP9P RPL19 RPL23 RPL26 RPL36A RPL5 RPL6 RPL9 RPRD1A RPS11 RPS17 RPS20 RPS27 RPS27A RPS6KB1 RPS8 RTN4 S100A10 SEC62 SEPTIN2 SERPINE2 SGCB SKA2 SKIL SLC38A2
SLC7A11 SLFN13 SLIRP SLK SMARCA5 SMARCE1 SMC2 SMC4 SNAPC1 SNORA66 SNW1 SOD1 SPP1 SPPL2A SRSF5 SSB ST13 ST13P4 STXBP3 SUB1 SUCLA2 SUMO1 SUPT16H SUZ12 TAF15
TARS1 TBL1XR1 TFDP1 TFPI2 TM4SF1 TM9SF2 TM9SF3 TMEM14B TMEM50A TMOD1 TMPO TNPO1 TOP1 TOP2A TPM3P9 TPT1 TRIP12 TWF1 TXNIP TXNRD1 U2AF1 U2SURP UBE2E4P UBE2W USP34
USP7 USP9X VMP1 VPS26A VPS29 XPO1 XRCC5 YBX1 YWHAE YWHAQ ZMPSTE24 ZMYND11 ZNF302 ZNF765 ZNF770 ZRSR2

Down-regulated or lower (309):
ACADVL ACTB ACTG1 ACTN4 ADCY6 ADGRG1 AGPAT2 AGRN AHNAK2 ALDOA APP ARF1 ARL2 ASS1 ATP5MC2 ATP6AP1 ATP6V0B ATP6V0C BGN BSG BTBD2 CA12 CA9 CALB1 CAPNS1
CCT7 CD151 CD81 CDC25B CDIPT CDK9 CERS2 CHST2 CIB1 CIRBP CLN6 CLPTM1 CNNM3 COL18A1 COL6A1 COL6A2 COX6A1 COX6B1 COX6C COXFA4 CRIP2 CSNK1D CST3 CTBP1 CTSB
CTSD CUTA CYB5R3 CYBA CYP1B1 CYTH2 DAD1 DCTPP1 DCXR DDIT4 DDOST DUSP1 DYNLL1 ECI1 EEF1G EEF2 EGR1 EIF6 ENO1 ERBB2 F8A1 FADS3 FARSA FAU FBXW5
FLNA FTL GANAB GAPDH GNB1 GPAA1 GPI GPX1 GPX4 GRB7 GRINA GRN GSN GSTP1 GUSBP15 GUSBP9 H1-4 H2AC18 H2AC8 H2BC12L H3-5 H3C11 H3C2 H3C7 H4C12
H4C13 H4C5 HLA-A HLA-B HLA-C HLA-E HLA-F HLA-G HLA-J HLA-L HM13 HOXB2 HS6ST1 HSPA1A HSPA1B HSPA5 HSPA8 HSPB1 ID1 IER2 IER3 IER5L IFI27 IFI6 IFITM1
IFITM2 IFITM3 IGFBP3 ITGA3 ITGB3 ITGB4 ITM2C ITPR3 JUNB KDELR1 KRT18 KRT19 KRT5 KRT7 KRT8 LAMA5 LAMB3 LDHA LENG8 LGALS1 LGALS3BP LINC01000 LINC01001 LMAN2 LOXL1
MALL MBOAT7 MCL1 MIF MRPL23 MUC1 NACA NDRG1 NDUFS5 NDUFV1 NEDD8 NIBAN2 NKX6-2 NOP53 NPIPA1 NPIPB3 NPIPB5 NUTF2 OAZ1 P4HB PAPLN PAX8 PDXK PFKFB3 PFKL
PFKP PFN1 PGAP3 PGK1 PKD1P1 PKM PLEC PLOD1 PLPP2 PLXNB2 POLDIP2 POLR2E POLR2L PPIAL4C PPIB PPP1R1B PPP2R1A PRDX5 PRDX6 PRELID1 PSAP PSMB2 PSMB3 PSMD3 PTTG1IP
PYGB QSOX1 QTRT1 RAB1B RABAC1 RACK1 RALY RBM3 RHOC RMRP RN7SK RNASEK RNU2-1 RNU5A-1 RNU5E-1 ROGDI RPL10 RPL10A RPL11 RPL12 RPL13AP5 RPL18 RPL18A RPL23A RPL24
RPL27 RPL28 RPL3 RPL35A RPL38 RPL39 RPL41P5 RPL8 RPLP0 RPLP2 RPPH1 RPS15 RPS2 RPS25 RPS28 RPS3 RTL8C S100A4 SCARNA17 SCARNA7 SCARNA9 SEMA4B SHISA5 SLC14A1 SLC16A3
SLC25A29 SLC25A39 SLC25A6 SLC2A1 SLC3A2 SLC52A2 SLC75A1 SLC7A5 SLCO4A1 SLPI SNORA31 SNORA48 SNORA64 SNORA68 SNORA73A SNORD116-15 SNORD13 SNORD15B SNORD32A SNORD33 SNORD57 SOX4 SPARC SPINT2 SQSTM1
SRRM2 STARD3 STOML2 SURF4 SYNGR2 TAF10 TAGLN2 TAPBP TCF25 TCP1 TIMP1 TKT TM6SF2 TMEM258 TMEM259 TMSB10 TMSB4X TNFAIP2 TNFRSF12A TPI1 TRIM28 TRMT112 TSPAN1 TSPAN3 TUBA1B
TUBB TUBB4B UBA1 UBA52 UBC UPK3BL1 VIM VKORC1 ZFP36L1

Study: GSE23616
